4-Vinylcyclohexene diepoxide 7833 mouse GSE23725 sample 3234
Mus musculus, Enrichr library Drug Perturbations from GEO

Study: GSE23725
Set type: genes differentially expressed after treatment with a drug or compound
Resource: http://www.ncbi.nlm.nih.gov/geo/

Up-regulated or higher (399):
1200015M12Rik, 1200016E24RIK, 2610319H10Rik, 3930401B19Rik, 5830469G19Rik, 6720475J19Rik, Aamp, Abhd4, Acaa2, Acat3, Acsl4, Actb, Actn4, Adam10, Adamts4, Adipoq, ADSS, Agpat1, Ahcyl1, AI314760, Ak2, Akr1b1, Akr1b7, Akr1b8, Akr1c14,
Alkbh5, Amd1, Anapc16, Anp32a, Ap1s1, Ap2s1, Apoc1, Arf1, Arf6, Arhgap1, Arl2bp, Arl6ip1, Arl6ip5, Arpc4, Atp1a1, Atp2b1, Atp5f1d, Aven, AW046287, B4galt1, Babam2, Bax, Bcam, Bcl2l10, Bicc1,
Bsg, Bst2, Btg2, Btg4, Bzw1, Cadm4, Caprin1, Cbx6, Ccnd2, Ccndbp1, Ccng2, Ccnl2, Cd55, Cd81, Cd99, Cdc42, Cdh11, Cdk11b, Cdkn1a, Cdkn1b, Cebpb, Chchd10, Clk1, Cnih1, Cnot6,
Cnot7, Cops5, Cops7a, Cpeb1, Crlf2, Csrp1, Ctsh, Cuta, Cxcl1, Cyp11a1, Ddit4, Ddit4l, Ddx3x, Dennd2b, Dhx9, Dmkn, Dnajb1, Dynll2, E330034G19Rik, E330037M01Rik, E430024C06RIK, Echs1, Ehmt2, Ei24, Eif4a1,
Eif5, Eif5a, Elavl2, Elobl, Elovl5, Emp3, Eno1, Eno1b, Ereg, Erg28, Errfi1, Fabp4, Fads2, Fbl, Fbxl19, Fdps, Fos, Foxl2os, Foxp1, Ftl1, Fus, G3bp2, G6pdx, Gabarap, Gabarapl1,
Gapdh, Gatm, Gdpd1, Get3, Ghitm, Gigyf1, Gja1, Glmp, Glrx5, Glul, Gm11847, Gm12481, Gm14226, Gm16374, Gm2223, Gm2710, Gm2a, Gm4354, Gm5643, Gm5805, Gm7334, Gm8225, Gm8801, Golph3, Gorasp2,
Gpbp1, Gpm6b, Gstm1, Gstm2, H1f0, H2ac23, Hdac3, Hdc, Hif1a, Hmgb1, Hnrnpa1, Hnrnph3, Hnrnpu, Hnrnpul2, Hp, Hsd17b12, Hsp90aa1, Hsp90ab1, Hsp90b1, Hspa1b, Hspa4, Hspb1, Hspd1, Id1, Idi1,
Ier3, Ifi27, Ifitm2, Igfbp5, Ilf2, Islr, Isyna1, Jun, Kctd14, Kdelr1, Kdelr2, Kdm6b, Khdc1b, Khsrp, Kif5b, Klhdc3, Krt19, Laptm4a, Lgals7, Lgals9, Lmnb1, LOC243676, Lpcat3, Lpl, Lypla2,
Macroh2a1, Mad2l1, Malat1, Man2a1, Map1lc3a, Mapk3, Mbnl2, Med13l, Mest, Mfap1a, Misfadt, Mlf2, Mmd, Mmp14, Mpc1, Mpst, Mpzl1, Mrpl4, Psap, Mtch1, Mterf4, Mtmr14, Mtmr2, Nans, Ndfip1, Neat1,
Nedd4, Net1, Nfe2l1, Nfix, Nop58, Npm3-ps1, Nr4a1, Nsfl1c, Nucleolin, Nufip2, Nupr1, Oas1e, Oaz1-ps, Oaz2, Ogfr, Oog1, Oosp1, Otub1, P4ha1, P4hb, Pabpn1, Pacs2, Padi6, Papola, Parg,
Pbrm1, Pcnp, Pdap1, Pdia3, Phlda3, Pim3, Pkd2l2, Pkm, Plin3, Plod2, Pnoc, Polr2m, Pou5f1, Ppp1ca, Ppp1r10, Ppp1r12a, Ppp4c, Ppp5c, Prmt1, Prmt5, Procr, Prpf39, Psma7, Ptges3, Ptgs2,
Ptp4a2, Pura, Rab10, Rab18, Rab1b, Rab4b, Rabac1, Rac1, Rasd1, Rbbp4, Rbms1, Rchy1, Rfk, Rfpl4, Rgs2, Rhoa, Rnase4, Rnd3, Rnf11, Rnf4, Rogdi, Rpl14-ps1, Rpl18, Rps14, Rps2,
Rraga, Rrs1, Rsl1d1, Rsrp1, S100g, Sar1a, Scand1, Scarb1, Scd1, Scd2, Scpep1, Sdc1, Sec61a1, Sel1l, Serinc1, Serp1, Serpinf1, Set, Setd1b, Sf3a2, Sgta, Skp1, Slc18a2, Slc25a1, Slc25a30,
Slc38a2, Slc6a9, Snrpb, Soat1, Sp3, Spcs2, Spr, Sqstm1, Srsf1, Srsf10, Srsf2, Srsf5, St3gal4, Star, Stard4, Steep1, Stip1, Strn4, Syncrip, Synj2bp, Tacc1, Tapbp, Tax1bp3, Tcea1, Me1,
Tcf4, Tcl1, Tecr, Terf2, Tgoln1, Tgoln2, Thoc2, Thrap3, Timp1, Timp2, Timp3, Tiparp, Tmem11, Tmem14c, Tmem165, Tmem208, Tmem234, Tmem86a, Tomm40, Trappc3, Trim71, Tspan4, Tspo, Tubb2a-ps2, Twsg1,
Txnip, U2af1, U2af2, Uba3, Ube2c, Ube2d3, Ube2l3, Ube2s, Uchl1, Ugdh, Uqcrfs1, Wdr1, Xist, Rad51, Yif1b, Ykt6, Ythdf2, Zbtb20, Zc3h11a, Zc3h15, Zfp146, Zfp362, Zfp36l1

Down-regulated or lower (201):
2310022B05Rik, Ago1, Akr1a1, Ankrd13a, Ano1, Antxr1, Arhgdia, Arl8a, Atp5me, Atp5mk, Bag3, Bfsp1, C1s1, C3, Carm1, Casc3, Ccl19, Ccnk, Cct5, Cdc25b, Cep170b, Chchd2, Chd3, Chsy1, Cnppd1,
Col1a2, Col3a1, Col4a2, Col6a1, Col6a2, Col6a3, Cops9, Cox6b1, Cox6c, Cox7a2, Coxfa4, Cpsf1, Creb3l1, Csrp2, Cst12, Ctbp1, Ctdsp1, Cxcl13, Dennd5a, Dhcr24, Dhrs3, Eif1b, Eif3d, Emilin2, Epas1,
Nbl1, Evl, Flna, Fstl1, Gaa, Gkap1, Gm10221, Gm10268, Gm10335, Gm12191, Gm13430, Gm3150, Gm5526, Gm6788, Gm9790, Gpi1, Gpx3, Gsn, Gtsf1, H6pd, Hmga1b, Ifitm1, Igkv6-23, Jund, Kmt2b,
Lamp1, Larp1, LHFP, Llgl1, LOC100044627, LOC100503611, Lrrc8a, Ltbr, Marcksl1, Mcpt1, Mdk, Mmp11, Mmp2, Mmp3, Mogs, Morc2a, Morf4l1-ps1, Mrtfa, Naca, Nckap1, Ncor2, Ndufa1, Ndufa13, Ndufa2, Ndufb11,
Ndufs2, Ndufs6, Nedd8, Nenf, Niban2, Nlgn2, Nlrp5, Nme2, Nop10, Npr2, Olfml3, Pacs1, Pbx3, Pcbp1, Pcsk6, Pebp1, Penk, Pgk1, Phc1, Polr2a, Polr2b, Polr2i, Polr2k, Polr2l, Ppib,
Prpf8, Ptgfrn, Qrich1, R3hdm2, Rbpms2, Retreg2, Rnf44, Rpl13a, Rpl14, Rpl21, Rpl22, Rpl22l1, Rpl23a, Rpl26, Rpl28, Rpl3, Rpl31-ps12, Rpl35, Rpl36, Rpl36a, Rpl37rt, Rpl38, Rpl39-ps1, Rpl7, Rpl9,
Rplp2, Rps11, Rps16-ps2, Rps18-ps6, Rps21, Rps23, Rps27a, Rps27rt, Rps3a1, Rps6-ps4, Rtraf, Sap30l, Scara3, Sec31a, Sec61g, Selenop, Serf2, Serping1, Sfrp2, Spp1, Sidt2, Slc39a1, Smarcc2, Snhg8, Snrpe,
Sptan1, Tanc1, Tma7, Tmbim6, Tmem178, Tmem184b, Tmem250, Tmsb4x, Tnip1, Tor1aip1, Trrap, Ttyh3, Tuba1a, Ubap2, Ubr4, Ubr5, Uqcr11, Uqcrb, Vat1, Wasf1, Wbp2, Wdr7, Wdtc1, Wnt4, Zfas1,
Zmiz2
